Organism: Homo sapiens
Source: CM4AI KOLF21J CRISPRi Gene Perturbation Atlas, Harmonizome

Up-regulated genes (249):
LCN2 DNAH12 ANKS1A P2RX2 RHOXF2 PAX8 PTGER2 LRRC32 SCN10A KCNAB3 APOH GPR83 TREX2 LOC124903233 LEF1 MGAT4A CD48 LOC114841035 STMN4 RBM24 SMIM47 GABRD AMPD1 RSPO4 IRX3
BAHCC1 ALX4 FRK AZU1 OSBPL8 GK GPX8 NRGN CHRNA6 TM4SF20 TPPP2 MYORG ESS2 SLC37A2 DMRTC1 PIWIL3 ACP7 AIFM3 TLDC2 AARSD1 ANXA9 UNC45B EDC3 SPATA22 LRRC15
PNLIPRP1 TBC1D28 C11orf91 CYTIP ISLR2 FGF20 GDF3 PKHD1L1 EPX TBPL2 ASB9 MIF THEMIS NDUFV2 KRTCAP2 ACADL PACRG NOS2 MINDY4B SCNN1G SPOCK2 BDKRB2 SYT5 IL2RB TMEM132E
SEMA3A CFAP221 CCDC190 IGIP SLC12A3 PCDHGA2 ZSCAN5B BFSP2 KCNRG CIMIP7 MAB21L1 NME9 EFCC1 IQCB1 NPC1L1 PLCXD1 ZNF662 MMEL1 GRIN3B FRMD7 MEIOSIN MAGED4 ADRM1 CYP2C18 CDC20B
GCFC2 HAO2 RPEL1 TEKT2 FBP1 EOLA1 OTOF RAG1 CYBB SELPLG NTF4 PGBD4 FOXS1 HNF4A S100Z XKRX RBM20 AFF1 FAM216B NBPF14 NR5A1 ADAM11 ZNF214 CSPG5 CAMK2A
ALKAL2 IFNK TAS1R1 EVI2A CIRBP AGTR1 FABP12 C1orf116 GNGT2 ABCB11 ZNF266 PPM1F NEK7 ROM1 MYL7 POLR2J3 SPEGNB RELT UPK1B CENPX RPL3L TICAM1 HPS1 GOSR2 TOMM7
PPP1R3C TEDC1 GPR150 SMCO3 SERPINF2 DNAJC24 GALNT3 GPRC5A NCF2 GGN C16orf78 GFRA3 APOL6 OR2L2 GEMIN8 OR6B1 SHBG TTC36 AHSG SMPX TMIGD3 RPGRIP1 AQP4 IZUMO3 GALE
FAM9B CDHR2 S100A12 SCN9A UBE2U SDE2 CX3CL1 LMNTD1 TMEM225B KLK6 DYM PTPRK AICDA ARID5A ESYT1 ACOT1 RAB40A SOST OR4D1 ECEL1 H3-7 SERPINE3 FAM167B C2orf66 IL32
IHO1 TBC1D17 ERGIC1 MYO1D SHC4 GRK7 OR13G1 ERICH6B MPL SLC15A5 CPLX4 LCN12 MIP THEM5 KRTAP13-4 AP4E1 DEFB131B ARX CYP2C19 CLDN12 OR2A1 CPNE4 GOLGA8K PIH1D2 TLR1
ACKR2 GABRA6 SFTA2 RFX6 NGB SERINC4 PAX5 H2BC8 ZNF98 ACOX2 ADAM12 TMEM151A COX6A2 RUNX3 CYP2C8 KLK2 FLT4 VN1R1 SNX31 MADD PARVG BTK S100A2 PIGZ

Silenced gene: WDR59
